# Thalidomide-113 mg/kg in CMC-Rat-Kidney-3d

Organism: Rattus norvegicus
Source: Enrichr library DrugMatrix
Set type: genes differentially expressed in rat or human cells and tissues after a compound
Resource: https://ntp.niehs.nih.gov/drugmatrix/

Up-regulated or higher (276):
Ephx2, Pts, Cpne3, Itm2c, F5, Slc7a12, Anpep, Slc25a52, Clp1, Slc4a4, Atp2b1, Enpep, Slc25a30, Abcb10, Mtmr9, Gapvd1, Ceacam9, Trrap, Ctsl, Marcks, Mrps5, Pip4k2a, Tor1aip1, Banf1, Klf6,
Arhgef12, Trappc5, Tns1, Copz1, Ccdc86, Hrg, Nup214, Bach1, Septin4, Rcor1, Dus1l, Pdlim5, Rnf166, Nt5e, Dcn, Acp2, Hand1, Cideb, Mrpl43, Syt17, Cul3, Bend5, Fst, Gga3, Folr1,
Palm2akap2, Rbms3, Tpp1, Rps17, Mecom, Slc6a18, Ednrb, Cbx6, Csde1, Csad, Lamp2, Mtdh, Vps51, Dkc1, Fyttd1, Casr, Cnot8, Adipor2, Kdm5b, Irf2bpl, Inhbe, Slc17a5, Dao, Nbn, Crym,
Gsta3, Klf4, Spon1, Ehd4, Nr1h4, Pck1, Bcr, Slc22a12, Jade1, Rnls, Sert1, Cyp1a1, Cdc42, Bmpr2, Kmt2e, Cisd2, Nit1, Cavin1, Ltap1, Zcchc7, Desi2, Stt3b, Fbln5, Ipmk, Adap2,
Bckdhb, Stat3, Macrod1, Cdk19, Hao2, Adora3, Hectd1, Prelid1, Galnt2, Mpp1, Ppargc1a, Tcf4, Mrpl45, Tprg1l, Clcn1, Sars1, Usp2, Med25, Tacr1, Igfbp5, Gldc, Abcc1, Klf7, Abi1, Snn,
Spop, Maf, Glod5, Add3, Rhoa, Hnrnpk, Usp7, Cdc50a, Ppp3ca, Mgat3, Egln1, Nptxr, Espn, Tmed9, Tnpo3, Pcmtd2, Mxd4, Plpp3, Stx7, Agtrap, Paics, Ptprj, Dst, Med1, Tsn,
Psmd4, Pecr, Psma4, Top1, Ube2g1, Mgll, Popdc2, Rpl12, Zfp462, Trio, Baat, Rabl6, Wsb2, Emc3, Scn4a, Tsc22d4, Camk2g, Ndel1, Wdr37, Ppp4r3a, Yme1l1, Hspa8, Magt1, Rpl23, Brd2,
Msl2, Kcna2, Txnip, Mag, Ctsh, Pabir1, Secisbp2l, Sc5d, Klf9, Tln2, Atp6v1a, Wdfy1, Lman1, Qki, Alcam, Ndufb8, Rbbp7, Loxl2, Gda, Clic2, Tmed7, Nf1, Mrpl15, Msi2, Pxmp4,
Tmlhe, Pum1, Ints13, Cdkn1c, Slk, Cd47, Ncbp1, Ddx24, Zdhhc20, Gpatch8, Sertad2, LOC682217, Lage3, Rpp14, Hmga2, Ddx6, Ppp1r1a, Rai14, Lrp6, Gclc, Cxxc5, Anp32a, Kmt5a, Srrm2, Tdrd3,
Dusp2, Ccnt2, Tsc22d2, Eif3a, Mmp2, Cpd, Ube2b, Slc4a1, Chst10, Pgap6, Mrpl18, Prlr, Nlgn2, Dgkg, Rbm25l1, Rpp25l, Gpha2, Map3k12, Pdpk1, Gpr21, Sypl1, Hip1, Creg1, Wbp1l, Nr2f2,
Myo9b, Kti12, Rrp7a, Mtarc2, Akap4, Nfib, Ybx1, Galm, Rab8b, Abcc4, Ahdc1, Uty, Dyrk2, Glul, Camk2n1, Mef2a, Prpsap2, Pgap2, Chd4, Tob2, Akr7a3, Ube2r2, Oxr1, Eps8, Bmpr1a,
Zbtb7a

Down-regulated or lower (324):
Lrp2, Dpp4, Nedd4, Rida, Dstn, Ehd1, Phpt1, Tmem248, Chpt1, Kiaa1191, Cyb5b, Ldha, Acsm2, Rraga, LOC302085, Ibsp, Ivns1abp, Tff3, Pgam1, Atp1b3, Vdac2, Cstb, Araf, Fbp1, Umod,
Sub1, Dennd5a, RGD1564906, Ran, Ndufa5, Txndc15, Kgd4, Ugdh, Aadat, Aldh6a1, Crtap, Acy1, Ppp1cb, Etnk1, Lamtor1, Snx6, Ldhal1, Rps20, LOC100910973, Rpl10, Tpm4, Micos10, Lyz2, Laptm4b, Hadh,
Cltc, Shmt2, Atp5po, Copa, Hexa, Tpt1, Src, Dcxr, Uba2, Taldo1, Lactb2, Tpcn1, Rbp1, Gstt3, Bcap31, Cyb5a, Trap1, Trim28, Cpq, Sccpdh, Tagln2, Fmo1, G6pc1, Coa5, Akr1a1,
Ggh, Tbca, Rin2, Cyp2e1, Psma5, Tmed2, Epcam, Mrps33, Rnf5, Pklr, Slc37a4, Slc16a1, Bkgd, Atp5mc1, Fh, Canx, Slco1a1, Rab11a, Ndufb10, Atp6ap2, Hmgn1, Ccni, Rps15, Arl8b, Slc22a2,
Bri3, S100a4, Gamt, Csrp1, Bmal1, Tfrc, Ethe1, Tsc22d1, Tardbp, Rpl39, Rpl6, Scoc, Gpx3, Rnps1, Nit2, Gdi2, Rmnd5a, Acadl, Sec11a, Atp5mc3, Mgp, Calm2, Slc22a18, Idh3g, Cycs,
Zfp638, Ndrg1, Rps6, Atp1b1, Dusp7, Gsta2, Apoo, Rheb, Smim7, Polr2f, Rpl29, Adi1, Sdhb, Apcs, Acadm, Cela1, Hspe1, Clta, Kmt2b, Fmo3, Npc2, Cltrn, Spp1, Mtmr6, Smad5,
Tram1, Ccdc47, Psma1, Nme2, Sptbn1, Psmc4, Nudt4, Vdac3, Ninj1, Nek7, Rpl10a, Pccb, Psph, Ezr, Arf4, Pah, H1f0, Dynlt3, Atp5mc2, Gatm, Rexo2, Mrfap1, Bsg, Cux1-ps1, Echdc2,
Snx3, Aspa, Higd2a, Rnasek, Dnaja2, Cd74, Srsf5, Iah1, Serping1, Acsl3, Lrpap1, Galnt11, Hbs1l, Mpc1, RGD1561181, Cib1, Snw1, Tgm2, Pgk1, Atp5f1d, Calm3, Abhd17c, Apoe, Acss2, Nnt,
Rab17, Mesd, Dio1, LOC690109, Osgin1, Adss2, Gal, Pcbp1, Fth1, Retsat, Anxa1, Cpeb4, Skap2, Prdx2, RT1-Da, Calml4, Myh9, Trir, Sparc, Acox1, Col6a3, Oxa1l, Slc22a1, Grn, Nat8f3,
Cryz, Plac8, Psat1, Tspan3, Dram2, Ankrd13c, Plbd2, Tmed10, Anxa5, Rbm39, Marchf6, Mrps23, Cd63, Tst, Pbld1, Ndufa10l1, Slc3a1, Stmn1, Btg2, Snrpb, Serf2, Fos, LOC103690178, Selenof, Slc25a3,
Klk1b3, Ndfip1, Ywhah, Tbc1d14, Tgoln2, Klc1, Hsbp1, Selenbp1, Haao, Degs1, Ndufv2, Vps29, Ccn2, Gstp1, Ctbp1, Mif, Serp1, Sec31a, Plau, Eif4g2, Atp5pb, Auh, Tuba1b, Cops2, Spp2,
Pnp, Kank1, Rps11, Copb2, Trappc1, Hprt1, Plekhb2, Cox5a, Atrnl1, C13h1orf115, Hnmt, Mdh2, Tubb4b, Nrep, Agrn, Wdr1, Dmgdh, Rpl32, Comt, Prdx1, Samm50, Gfm1, Ndufs7, Selenop, Cox7b,
Abhd14b, Gspt1, Pnpla2, Plpbp, Ppp2ca, Rab11b, Cotl1, Nek9, Atp5f1a, Atp5f1c, Immt, Defb1, Dhtkd1, Egf, Decr1, Txn1, Slc19a1, Echs1, Sdcbp, Fxyd2, Nherf1, Vmp1, Calb1, Rack1
